Organism: Homo sapiens
Source: Harmonizome dataset Carcinogenome Chemical Perturbation Carcinogenicity Signatures
Set type: small molecule perturbation
Association: gene-small molecule perturbation associations by differential expression of gene following small molecule perturbation
Measurement: gene expression by L1000 assay

Increased expression (39):
- CYCS (cytochrome c, somatic)
- E2F2 (E2F transcription factor 2)
- STIMATE (STIM activating enhancer)
- MLLT11 (MLLT11 transcription factor 7 cofactor)
- CBR3 (carbonyl reductase 3)
- ARL4C (ARF like GTPase 4C)
- LOC122526780 (uncharacterized LOC122526780)
- CXCL2 (C-X-C motif chemokine ligand 2)
- APBB2 (amyloid beta precursor protein binding family B member 2)
- EGF (epidermal growth factor)
- PNRC2 (proline rich nuclear receptor coactivator 2)
- TBXA2R (thromboxane A2 receptor)
- GPC1 (glypican 1)
- TIPARP (TCDD inducible poly(ADP-ribose) polymerase)
- GRB10 (growth factor receptor bound protein 10)
- PRDX4 (peroxiredoxin 4)
- CLTC (clathrin heavy chain)
- COX6C (cytochrome c oxidase subunit 6C)
- TIAM1 (TIAM Rac1 associated GEF 1)
- NEK4 (NIMA related kinase 4)
- ZNF589 (zinc finger protein 589)
- TPST1 (tyrosylprotein sulfotransferase 1)
- CDCA4 (cell division cycle associated 4)
- TPST2 (tyrosylprotein sulfotransferase 2)
- TENM4 (teneurin transmembrane protein 4)
- TMEM33 (transmembrane protein 33)
- NLGN4X (neuroligin 4 X-linked)
- LCN2 (lipocalin 2)
- GLDC (glycine decarboxylase)
- PIM2 (Pim-2 proto-oncogene, serine/threonine kinase)
- PTBP1 (polypyrimidine tract binding protein 1)
- SLC52A2 (solute carrier family 52 member 2)
- GCDH (glutaryl-CoA dehydrogenase)
- MAPRE1 (microtubule associated protein RP/EB family member 1)
- EVL (Enah/Vasp-like)
- CRYBB1 (crystallin beta B1)
- TUBB2B (tubulin beta 2B class IIb)
- CDC34 (cell division cycle 34, ubiquitin conjugating enzyme)
- PSMB8 (proteasome 20S subunit beta 8)

Decreased expression (32):
- CCNB2 (cyclin B2)
- OXA1L (OXA1L mitochondrial inner membrane insertase)
- UGDH (UDP-glucose 6-dehydrogenase)
- NT5DC2 (5'-nucleotidase domain containing 2)
- ADI1 (acireductone dioxygenase 1)
- PCNA (proliferating cell nuclear antigen)
- TIMM9 (translocase of inner mitochondrial membrane 9)
- LDHD (lactate dehydrogenase D)
- IARS2 (isoleucyl-tRNA synthetase 2, mitochondrial)
- CASP7 (caspase 7)
- HLA-DMA (major histocompatibility complex, class II, DM alpha)
- DUSP11 (dual specificity phosphatase 11)
- ALDH1A1 (aldehyde dehydrogenase 1 family member A1)
- MAPK13 (mitogen-activated protein kinase 13)
- PKIG (cAMP-dependent protein kinase inhibitor gamma)
- ETS1 (ETS proto-oncogene 1, transcription factor)
- RBM34 (RNA binding motif protein 34)
- SNX11 (sorting nexin 11)
- NGRN (neugrin, neurite outgrowth associated)
- SESN1 (sestrin 1)
- CDC25B (cell division cycle 25B)
- ERO1A (endoplasmic reticulum oxidoreductase 1 alpha)
- ARMH3 (armadillo like helical domain containing 3)
- ADH7 (alcohol dehydrogenase 7 (class IV), mu or sigma polypeptide)
- ALDH7A1 (aldehyde dehydrogenase 7 family member A1)
- ITGB1BP1 (integrin subunit beta 1 binding protein 1)
- AREL1 (apoptosis resistant E3 ubiquitin protein ligase 1)
- INTS14 (integrator complex subunit 14)
- GINS3 (GINS complex subunit 3)
- RGS2 (regulator of G protein signaling 2)
- CALML4 (calmodulin like 4)
- ARL2 (ARF like GTPase 2)

Gene list: CRCGN008_HEPG2_24H:B04
DMSO perturbation at 24 h in HEPG2 (Carcinogenome)
